Organism: Homo sapiens
Source: Harmonizome dataset NIBR DRUG-seq U2OS MoA Box Gene Expression Profiles
Set type: drug perturbation
Association: gene-drug perturbation associations by differential expression of gene following drug perturbation
Measurement: gene expression by RNA-seq

Increased expression (3):
MYL6 SKP1 RPL11

Gene set: CB-62-TB77_1uM
Dose=1uM, Methyl mycophenolate, Inosine 5'-Monophosphate Dehydrogenase Type I (IMPDH I) Inhibitors;Inosine 5'-Monophosphate Dehydrogenase Type II (IMPDH II) Inhibitors targeting IMPDH1, IMPDH2 (Novartis, 6478685)
Link: https://pubchem.ncbi.nlm.nih.gov/compound/6478685
